# metoprolol DB00264 human GSE11223 sample 3287

Organism: Homo sapiens
Source: Enrichr library Drug Perturbations from GEO
Set type: genes differentially expressed after treatment with a drug or compound
Resource: http://www.ncbi.nlm.nih.gov/geo/

Up-regulated or higher (221):
ABCG2, ACSF2, ACTG2, ADARB1, AHSA2P, AIFM3, AK1, ALDOA, AMACR, ANKK1, ANKRD20A12P, ANOS1, APOBEC3A, APOBEC3B, AQP8, ASPN, ATP10B, ATP6AP1L, AXDND1, BAALC, BHLHE23, C1orf216, C22orf23, C3, C8G,
CA4, CABYR, CAMK2G, CCL20, CCL23, CCNO, CDC42EP5, CDO1, CELA3B, CLIP4, COX6A2, CREBRF, CRNDE, CSRP2, CTAG1A, CUEDC1, CXCL8, CYP2A7P1, DAO, DDX3Y, DES, DLGAP3, DNM1P35, DNTT, DUXAP9,
EDN1, EGLN3, EIF1AY, EIF3J-DT, EN2, ENPP1, FABP6, FAM167A, FAM167A-AS1, FAM169A, FAM193B, FBXO32, FGG, FHIT, FLJ22184, FLVCR1-DT, FNDC4, FTH1, FTHL17, GAL, GNGT1, GP9, GPR150, GREM2, GRIN2D,
GSTT1, GTSF1, GUK1, H1-2, H2BC7, H4C2, H4C3, HCN2, HCN4, HEMGN, HES7, HKDC1, HLA-A, HLA-C, HLA-DRB5, HRCT1, HSD17B2, HSPB3, IFIT1, IFITM5, IGF2BP1, IGFBP1, IGFBP2, IRF2BPL, IRX3,
JSRP1, KCNB1, KIAA2012, KRT17, LARGE1, LBX1, LCE1C, LCE1D, LCE5A, LINC00957, LINC01120, LINC02897, LOC100147773, LOC100422737, LOC399491, LOC439951, LOC79160, LONRF2, LPIN3, LPXN, LRRC56, LYZ, MAFA, MCOLN2, MED19,
MEIS2, MMP7, MNMIP1, MS4A12, MTCL1, MTTP, MYLK, NAT8B, NR2F2-AS1, NRTN, NTRK2, NTS, OCEL1, OLMALINC, ONECUT2, OSR2, PAX8-AS1, PCSK1N, PDE8B, PDZD7, PDZK1, PHGDH, PHOX2A, PITX2, PLAAT2,
PLCE1-AS2, POU3F3, POU5F1P4, PPP1R3B, PPP6R1, PRAP1, PRDX6, PRG4, PRPH2, PRR5, PRSS23, PTPRR, RAP1GAP, RILPL1, RNF150, ROPN1, ROPN1B, RPL13P5, RPS4Y1, SCRT1, SELENOP, SEMA3A, SFRP1, SGK2, SGTB,
SIRAL2, SLC16A9, SLC22A4, SLC23A1, SLC25A21, SLC28A2, SLC3A1, SLC45A4, SLC67A1-AS, SLC9A3-OT1, SMIM43, SNCB, SNORA78, SOX1, SPINK4, SPTA1, SULT2A1, SYCE1L, TAGLN, TBC1D31, TDRD12, TEKT4, TMEM140, TMEM158, TMEM37,
TPM2, TPSG1, TTTY15, TUBAL3, TYMP, TYRP1, UBD, VAMP2, VCX, VCX3A, VPS18, ZBTB37, ZDHHC11, ZFPM1, ZIC1, ZIC2, ZNF282, ZNF354A, ZNF556, ZNF579, ZYG11A

Down-regulated or lower (379):
ABHD10, ADAMDEC1, ADAMTS1, ADO, AFDN-DT, AGR2, AGR3, ALG5, AMPD1, ANAPC13, ANG, ANGPTL4, ANKRD22, AP4S1, ARHGAP15, ARL1, ARMCX3, ATP13A4, ATPSCKMT, BRINP3-DT, BRIX1, C11orf96, C1D, C9orf43, CAB39L,
CAPRIN1, CARD16, CASP1, CCL8, CCN3, CCNJ, CCNQ, CCT2, CD48, CD69, CDC73, CDCA7, CDR1, CENPW, CEP15, CFD, CFHR3, CHSY1, CKAP4, CMAHP, CNIH3, COL3A1, COX18, CRYBA2, CRYBG3,
CXCL1, CXCL14, CXCL2, CXCL3, CXCR4, CYAT1, CYYR1, DAGLA, DCAF13, DCUN1D5, DDX21, DIMT1, DKC1, DLL1, DNA2, DNAJA1, DNAJB11, DNALI1, DOP1B, DPP10-AS1, DRG1, DUSP1, E2F8, EAF2, ECHDC1,
ECHDC3, EEF1E1, EGR1, EGR2, EIF1AX, EIF2AK3, ELAPOR1, ELAPOR2, ENC1, EPN3, ERAP1, ERAP2, ERLEC1, ESCO2, ETS2, EXOSC3, FABP5, FAM111B, FAM3C, FCER1A, FGFBP2, FHDC1, FKBP11, FMOD, FOS,
FOXA2, FOXJ2, FRZB, GALNT4, GATM, GBP3, GCG, GCNT3, GDF15, GEMIN4, GFAP, GGH, GJA1, GJB2, GLDN, GLIPR2, GLRX2, GNE, GNL3, GPATCH4, GSKIP, GTF2A1, H2AZ1, HACD3, HAPLN1,
HBB, HBEGF, HEPACAM2, HEYL, HIF1A, HIF1A-AS2, HIKESHI, HMGN5, HNRNPD, HNRNPDL, HNRNPF, HOXB13, HPDL, HPS6, HSD17B12, HSP90B1, HSPA5, HSPH1, IER2, IER3, IFTAP, IGHV3-30, IGK, IGKC, IGKV1D-13,
IGKV3-20, IL1R2, IL7R, IMPACT, INPP1, INSL5, IRF4, ITLN1, JAML, JCHAIN, KCNE3, KCNMB4, KCTD12, KCTD6, KIF13A, KIF18A, KIF5B, KLF2, KRABD1, LCMT2, LCN2, LGALS2, LINC00115, LINC00261, LINC00621,
LLPH, LOC100049716, LOC642236, LOXL1-AS1, LRRC59, LTV1, LXN, LYAR, LYSMD3, MAB21L2, MAD2L1, MANF, MARS2, MATCAP2, MFAP4, MFSD6L, MGAT2, MIPEP, MIR23AHG, MISO1, MIX23, MKI67, MMACHC, MMP1, MMP19,
MMP3, MNX1-AS1, MRPL1, MRPL17, MRPL21, MRPL44, MRPL50, MRPS17, MRPS21, MSH2, MSH6, MTERF3, MTFR2, MUC3B, MYB, NANS, NCF2, NEIL3, NEK4, NEUROD1, NIFK, NR4A1, NR4A2, NRAP, NUP35,
NUPR2, NXPE1, OCLN, ODC1, OLFM4, OSTC, OXCT1, P3H2, PARK7, PARP8, PARPBP, PBK, PBRM1, PCDH20, PDCD2, PDGFRB, PDIA6, PECAM1, PHF5A, PHLDA2, PIM3, PITHD1, PLA2G2A, PLAT, PLEK2,
PLIN2, PLK3, PLP1, PLXDC2, PNP, PNPLA4, POLR1B, POLR2J, POSTN, POU2AF1, PPIL1, PRNP, PROCR, PSMG1, PTBP1, PTP4A1, PUM3, RAB1A, RAB27A, RACGAP1, RBM48, REG4, RGMB, RGS1, RLIM,
RLN2, RNASE1, RNF112, RNF186, RPF2, RPS5, RRS1, S100B, SAMD10, SAMHD1, SAP30, SCFD1, SCGB2A1, SCUBE2, SDF2L1, SDHD, SEC11C, SELENOK, SERP1, SET, SGK1, SI, SLAMF7, SLC12A2, SLC25A24,
SLC30A6, SLC60A1, SLITRK6, SMIM15, SMNDC1, SNHG5, SPAG16, SPARCL1, SPC25, SPINK1, SPINK2, SPINK5, SPRED1, SQLE, SRPRB, SRSF2, SRSF8, SS18L2, SST, ST6GAL2, ST6GALNAC1, TCEAL8, TCEAL9, TCF21, TCIM,
TCP1, TEX30, TEX47, TFAM, TFB2M, TFCP2L1, TIMM21, TLNRD1, TM9SF2, TM9SF3, TMBIM4, TMED2, TMEM200A, TMEM238L, TMEM67, TNFAIP6, TNFRSF11A, TNFRSF17, TNFRSF25, TOMM70, TOP2A, TPO, TPSB2, TRABD2A, TRIB1,
TRMT10C, TSPAN11, TUSC3, TXNDC9, UBIAD1, UGT2B10, UGT2B11, UGT2B15, UGT2B17, VCPKMT, VHRT, VMP1, WASHC2EP, WDR3, XBP1, XIST, XKR4, YAE1, ZFP36, ZFP36L2, ZNF165, ZNF367, ZNF649, ZNF671, ZNF702P,
ZNG1B, ZNG1C, ZNG1F, ZNHIT6

Study: GSE11223
